BRD-K79222491_2-morpholino-9-(thiophen-3-yl)-N-((5-(trifluoromethyl)-1H-benzo[d]imidazol-2-yl)methyl)-9H-purin-6-amine_HT29_6.0_h_10.0_um
Homo sapiens, Harmonizome dataset LINCS L1000 CMAP Signatures of Differentially Expressed Genes for Small Molecules

Set type: small molecule perturbation
Association: gene-small molecule associations by differential expression of gene following small molecule perturbation
Measurement: gene expression by L1000 assay

Increased expression (49):
- TUBA1A (tubulin alpha 1a)
- MAGEA3 (MAGE family member A3)
- IFITM3 (interferon induced transmembrane protein 3)
- RBP1 (retinol binding protein 1)
- NEFH (neurofilament heavy chain)
- SLC1A1 (solute carrier family 1 member 1)
- ALDH6A1 (aldehyde dehydrogenase 6 family member A1)
- HOXC6 (homeobox C6)
- LGR5 (leucine rich repeat containing G protein-coupled receptor 5)
- PLA2G2A (phospholipase A2 group IIA)
- NPDC1 (neural proliferation, differentiation and control 1)
- ABCA8 (ATP binding cassette subfamily A member 8)
- PRDX2 (peroxiredoxin 2)
- SYT1 (synaptotagmin 1)
- TNNC1 (troponin C1, slow skeletal and cardiac type)
- GSTA1 (glutathione S-transferase alpha 1)
- PLSCR3 (phospholipid scramblase 3)
- GPD1L (glycerol-3-phosphate dehydrogenase 1 like)
- COL6A2 (collagen type VI alpha 2 chain)
- FOS (Fos proto-oncogene, AP-1 transcription factor subunit)
- CDKN1C (cyclin dependent kinase inhibitor 1C)
- LAMP5 (lysosome associated membrane protein 5)
- CDH1 (cadherin 1)
- IFITM2 (interferon induced transmembrane protein 2)
- CHL1 (cell adhesion molecule L1 like)
- ITM2A (integral membrane protein 2A)
- OLFM4 (olfactomedin 4)
- PCCB (propionyl-CoA carboxylase subunit beta)
- MAGEA6 (MAGE family member A6)
- 1060P11.3
- SLC26A2 (solute carrier family 26 member 2)
- ADD3 (adducin 3)
- SERPINE2 (serpin family E member 2)
- FOLH1 (folate hydrolase 1)
- SRPX (sushi repeat containing protein X-linked)
- MAB21L2 (mab-21 like 2)
- FGFR3 (fibroblast growth factor receptor 3)
- TMSB15A (thymosin beta 15A)
- CYBA (cytochrome b-245 alpha chain)
- LEF1 (lymphoid enhancer binding factor 1)
- AOX1 (aldehyde oxidase 1)
- SCG2 (secretogranin II)
- FN1 (fibronectin 1)
- IER3 (immediate early response 3)
- SOAT1 (sterol O-acyltransferase 1)
- EGR1 (early growth response 1)
- GULP1 (GULP PTB domain containing engulfment adaptor 1)
- STEAP1 (STEAP family member 1)
- LTBP3 (latent transforming growth factor beta binding protein 3)

Decreased expression (44):
XBP1, CEACAM6, WAC, FOSL1, NUP62, DNAJB1, PXDC1, CDC25A, DHRS2, CIAO3, MET, TNFRSF11B, NAV2, TSC22D2, WSB1, TAF1D, BMP4, WEE1, SUZ12, ZYX, CANT1, NEDD9, AXIN1, TIPARP, MED13,
INHBB, TFAP2C, BAZ1A, GABPB1, CEMIP2, TEX10, TXNDC9, AURKA, RPP38, TFAP2A, MGLL, SUV39H1, NET1, ACBD3, TRPS1, TIMM9, GPRC5A, SLC7A11, CCNF
